Set: Top Oligodendrocyte-Expressed Genes In Humans And Mice PMID29892006
Species: Homo sapiens
Database: Enrichr library HDSigDB Human 2021
Study: PMID:29892006
Set type: gene signatures collected for Huntington's disease research
Resource: https://www.hdinhd.org/

Genes (1016):
ST18, SIRT2, SNAP25, NDUFB11, RBBP6, ALDOA, GMFB, ERMN, PSMC6, ARPC1A, PGK1, OTUD7B, MARCKS, DAZAP2, TUBB4A, WLS, CADM2, TMSB4X, MAL, ADO, REEP3, FBXO7, NFIA, NBR1, TPPP3,
UQCR11, THOC2, CD81, MT-ND4, RPS20, GJB1, HUWE1, PAFAH1B1, EGR1, LDHA, CCT8, RUFY3, CTSL, MAPRE2, PPP2R3A, KIF21A, ZDHHC20, RAB14, SRSF2, GDI2, GLUD1, RPS13, ARID4B, ATP2C1, FMNL2,
SETSIP, PNISR, UBE2B, GABARAP, EIF1, HSPA2, SERINC5, HADHA, MDH1, TGOLN2, SEPTIN4, GM2A, FRMD4B, NMRAL1, NRAS, COX7A2, MDM4, NRBP2, YPEL2, ATP5F1A, JAM3, MT-ND2, RHOU, HBP1, ECH1,
TBC1D14, KCNA1, FUBP1, KLHL24, ELOVL5, CAPRIN1, COX7C, CANX, SLC6A6, GPBP1, HSPH1, ATP6AP1, NDRG2, PLEKHH1, SLTM, RNF130, PRRG1, SUB1, GNA12, INSIG1, TMEM106B, SPTBN1, CDC42, ST13P4, STAG2,
MYL6, ATP2A2, APC, MAPT, SARS1, WSCD1, TACC1, STT3A, DOCK10, GAPDH, SMIM13, QKI, CLCN3, PPP1CB, LSAMP, ATP5F1C, CKAP5, MT-ND5, NAPA, UBL3, ADI1, RPS7, COX7A2P2, PPP3CA, MT-CO1,
VMP1, MBP, SPAG9, SBDS, COX4I1, EDIL3, FDFT1, SELENOT, EIF4B, MT-ND6, HSBP1, SCD, ZNF365, RPS16, ADAM10, VTA1, HSPE1, PADI2, ADAM22, SKP1, FNTA, CCT2, LGI3, ARL6IP1, FTH1,
ATP6V1D, CSNK1A1, SSR1, ZFAND5, ITM2B, ROCK1, SMC3, TSPYL6, SBNO1, ANAPC5, FOS, OSBPL1A, PON2, PTN, MARCKSL1, CNP, TCP1, HNRNPH1, BNIP3L, PIP4K2A, UQCRH, MED13, CPE, SCCPDH, ANKRD28,
CTNNA1, ENDOD1, EEF1A1P5, EIF4G2, NDUFB9, GABARAPL2, FBXL5, RAB10, BPGM, PLLP, KCNJ10, RPL19, NEO1, KIDINS220, KCNQ1OT1, MKLN1, ATP1A2, COPB1, FGF1, STRN, CHMP2A, CCT5, CARHSP1, GLOD4, SEZ6L2,
WAPL, DDX3Y, PAIP2, TULP4, TSPAN3, PRDX6, MALAT1, SLC24A2, RPL18A, RPL7, TSPAN14, NDUFV1, ASH1L, LIMCH1, PPT1, RPL6, RHOBTB3, RPL32, PCDH9, EIF4G3, SPACDR, MDH2, TPR, KIF5B, DSTN,
SRSF5, FA2H, HP1BP3, FRMD8, COPA, TCF4, CAP1, ACAP2, TMBIM1, ANKRD46, RPS3A, VDAC2, SGK1, AHCYL1, TSC22D3, ADIPOR2, CNIH1, WDR26, ANK3, HNRNPDL, SELENOW, ACSL3, SLC12A2, MAPRE1, YWHAZ,
PPIA, CNTN2, RPL15, PSAT1, GLUD2, HSPA5, PEX5L, ZDHHC9, HMGCR, DIP2B, GNB4, RAB6C, MTSS1, LRP1B, SLAIN1, PAQR8, FAM171B, NAV1, SORT1, BACE1, RSRC2, RHOA, RPL8, SELENOK, MBNL1,
PPP2R2A, HSP90AB3P, SMIM7, TRIP12, ENO1, CAT, UQCRC2, IARS1, OCIAD1, KIF13B, DDX17, PRRC2C, RBX1, GPM6B, SH3GL3, MAP4K4, PIK3R1, DBI, ABI2, CLK1, RAB2A, ADD3, SELENOF, SEC11C, LRP4,
IMMT, SPART, COPS2, RAD21, TMEM278, SF3B1, ABHD4, IDS, RNF141, PSMB1, NPC2, VAMP3, FABP5P3, TF, CHN2, CLDND1, ACOT7, LRRN1, PLAAT3, RHOG, FOLH1, MON2, ASRGL1, AGPAT4, ELOVL6,
RAB31, TOMM20, NFIB, MAGED1, TXNDC16, CWC15, PRNP, KIAA0930, SCP2, CSE1L, CRYAB, COX6B1, RPS27, PHYHIPL, KLF13, PLP1, ATP6V1B2, STX7, ENSA, RNF13, ANK2, CDC42BPA, SEL1L, RCBTB1, ZBTB38,
KANK1, PHACTR1, PPP2R5C, SLCO3A1, ITGB8, MAP1A, RPS19, MT-CYB, HSPD1, SFPQ, MAP1LC3B2, CSDE1, GJC3, CCT3, RAP1A, CLIP3, PLAT, SCARB2, ARPC5, SELENOP, ANLN, HERC1, RICTOR, SYTL2, PTP4A2,
MTUS1, TSPYL1, ST13, GHITM, U2SURP, NSD1, SPOCK3, NDUFS2, RPL14, CLDN11, APP, HMGB1, AKR1A1, EMC7, ATXN7L3B, APPBP2, YWHAG, PRKACB, YWHAE, GPM6A, SERINC3, ATF7IP, YPEL5, ARF1, GPX4,
MAP1B, DPY19L1, CPM, NIPA1, ATG3, DST, MOB3B, FXR1, PDE8A, WASHC2C, EML1, EEF1D, TMEM123, ARF4, COXFA4, PHLDB1, SLC44A1, SV2A, EPN2, SLC1A3, ACTG1, TMEM63A, CLIC4, RNR2, SRPK2,
NPM1, CALU, ATP6V1E1, RPS6, TMEM167A, KMT2E, EFHD1, HSPA8, ACAT2, APBB1, COX6A1, RPL38, SOD1, ERBIN, EEF1B2, FEZ1, TMEM50A, FRMD8P1, HSP90B2P, RPS9, TPD52, PTK2, PEA15, MYCBP2, PTGES3,
ADAMTS4, THRAP3, POGK, TMEM59, ANKRD12, UBC, DAAM1, LMBRD1, SON, TPI1, MTMR2, GDI1, CD164, GLG1, BTG2, RPS18, CDH19, CD9, CYB5A, ENPP2, BRK1, CDC50A, SRP14, ENPP6, CPD,
SEMA6A, DHCR24, YWHAB, DYNC1I2, MYRF, PCM1, CLASP2, S100B, CREBBP, SET, ATP6V0B, HIPK2, RPL4, SARAF, ZBTB20, TPT1, LAMP1, ANKH, GRIA2, TALDO1, ACSL1, RPL23, HMGN2, AGAP1, PAK1,
RPS5, SQLE, MAG, RPL21, MSMO1, NEAT1, GAS5, RAP2A, LIPA, CD63, RBM5, ATF4, ATP8A1, PRDX1, APBB2, HADH, HSP90AB1, GSN, CS, SLC38A2, HNRNPCL1, DCTN2, CTSB, CISD1, PAICS,
SPECC1, DYNLL1, ITGB1, KIF3A, GNAQ, RHOB, ACLY, KDM5A, NEDD4, APOD, MAP4K5, EPRS1, ANKIB1, SNX30, NCKAP1, KCTD3, PLEKHA1, QDPR, FAH, SEPTIN8, RCAN2, PURB, COPE, CLMN, PJA2,
EPS15, LPAR1, MPC1, WDFY3, UBE2H, SSR3, TUBB, TBC1D15, PRKCQ, RASGEF1B, CLTC, RTN4, JMJD1C, FKBP1A, RPL13A, PSIP1, RPLP0P6, PTP4A1, RBBP4, FRYL, ATP1A1, TIA1, DNM3, ELAVL3, ATP1B1,
TRIM2, DEGS1, HSP90B1, CCNI, IDH1, LDHB, MOG, SDF4, PHIP, CALR, CKB, NUCKS1, ZEB2, NDRG1, SYNJ2, CHMP5, EEF1A1, PRUNE2, AZIN1, PLCL1, CCDC88A, SPOP, S100A16, BCAT1, SC5D,
MEGF9, GLTP, NRXN1, HSD17B4, PEG3, SDHB, MSANTD3-TMEFF1, ZMYM2, TMEM33, SEMA6D, TSPAN7, PMM1, ASAH1, TMED10, RAB6D, TMCC3, P4HB, HSD17B12, TUBA1A, SECISBP2L, ARL8B, PPP2CA, HMGCS1, NISCH, UBXN4,
PFN2, TAOK1, WBP2, ENOPH1, PTGDS, NFASC, SLC25A5, HSP90AA1, HNRNPCL4, TPPP, JUN, SNX6, TPT1P8, MACF1, MEGF10, TMEFF1, UQCRHL, ARAP2, NPC1, SUGT1, FOSB, DESI1, EIF5, RTN1, PSEN1,
RPL5, CTSV, RPS24, PTPRS, CNBP, RPS27A, ATP6AP2, GPR155, MYSM1, AMPH, RTN3, BZW1, RPS3, MYO6, TTLL7, CERS2, TRIP11, ANKS1B, DDX6, FGFR2, CFL2, ASPA, GTF3C2, HNRNPCL2, ACTB,
TM9SF3, CA2, SF3B2, MTDH, VPS29, VAPA, GNAI1, NEMF, ATP9A, ST13P5, TOR1AIP2, HSPA9, RPS14, CDK5, GSK3B, SNX5, ARSG, STMN1, RACK1, XIST, PLOD1, MAP7, PEBP1, LRRC8B, YWHAQ,
KRIT1, GLO1, DENND5A, NF1, SCRN1, CNTN1, RDX, ACTR1A, USP22, ABCA2, NR3C1, SPRED1, ATP5F1B, SAT1, ELOVL1, CPEB4, SLC25A4, LAMP2, TMEFF2, EIF3A, ARHGAP5, DYNC1H1, FKBP1C, DIXDC1, TTYH2,
HINT1, SH3GLB1, NR4A2, PDLIM2, EFNB3, DLG1, GSTM2, HNRNPK, SRRM1, CCT7, SNX1, DNAJB2, B2M, TAX1BP1, WNK1, NUDT3, BCAP31, CDIP1, GATM, EXOC6B, RASSF2, TUG1, TTC1, PPP2R1A, M6PR,
HNRNPR, PSMB6, AFF4, HIP1, IK, SRSF7, LITAF, HNRNPC, LIFR, ADD1, EIF3E, PBRM1, RBM25, APLP2, BUB3, EEF2, LAP3, HNRNPU, LUC7L3, ILF2, MMD2, BCAS1, DDX5, STK39, WASHC2A,
SPOCK1, EVI2A, PSD3, RPSA2, ERMP1, TRIM35, GAS7, TSPAN2, RAN, ZFR, KTN1, GTF2I, KNDC1, SHROOM2, TMBIM6, PHLPP1, TMEM234, TRA2B, ERBB3, MAP4, ZNF706, MAP6D1, GLUL, APLP1, ANKRD40,
MORF4L1, BAZ2B, RNF7, DYNLRB1, CAPZA2, SSB, EFCAB14, DBNDD2, VBP1, DDX1, GRB14, HOOK3, CDC42SE2, SEPTIN2, MRFAP1, MOBP, BIRC6, RPS11, BCLAF1, MBNL2, PDE4B, LAPTM4B, CSRP1, ATP5PB, PKP4,
LANCL1, HSP90AA4P, CDC42EP2, FTO, SLC48A1, PSMA7, CDK19, TNR, FOXN2, MAPK1, ATRX, MRFAP1L1, UGT8, MPHOSPH8, ENPP4, BMPR2, SRSF3, OMG, FABP5, SLC25A3, SDHA, UNC5B, PAPSS1, MAST3, KIF1A,
LPGAT1, CEP97, SRSF11, FYN, SYT11, COX6C, PSMD1, LEPROT, PSMC3, RO60, GAB1, MT-ND1, PMVK, DDX3X, DPYSL2, SAR1B, TMED5, RAB6A, SLC6A1, RPLP0, GYG1, OGA, RPS4X, ANKRD17, PURA,
PTMA, ERBB4, ATP6V1A, PROX1, NKAIN2, CTSD, GPRC5B, RAB18, KIF1B, USP54, H3-3A, PCYT2, SAR1A, FAM168A, ANXA5, SLC35A5, TNRC6B, KLHL2, ATP6V1G1, OGT, PHACTR3, SPCS1, RPL3, FOLH1B, ZCCHC17,
RPLP2, PRR5L, ALDH6A1, KMT2C, TM9SF2, CYFIP2, ZKSCAN1, TTC3, CAMK2N1, RAC1, BPTF, MTMR6, ATP6V0E2, ATP5PD, NKTR, FIS1, SAMD8, MAP1LC3B, SUMO1, GOLGA7, PICALM, CMTM5, SEPTIN7, PTPRD, NBEA,
SPARC, EIF4E, CALM2, SIK3, TOB1, RBM39, OPALIN, ELOVL7, GNAO1, DNAAF9, EID1, H3-5, VPS35, PRKAR1A, IL1RAP, DMTF1, TCF12, ELMO1, DYNC1LI2, GNB1, CILK1, NARS1, SEC62, RAB7A, CCNL1,
CALM1, EIF4A2, SLC22A23, SPARCL1, FNBP1, RPSA, CLU, FADS1, SREK1, NIPBL, SEMA4D, STMN4, GPR37, CTNNB1, HADHB, IST1, PLS3, CBX5, NUCLEOLIN, VDAC3, DOCK9, KLHL4, CST3, ITCH, GPATCH8,
KLHL5, HBS1L, PSAP, BRWD1, ACTR10, REEP5, ETNK1, ARPP19, PAFAH1B2, PPP1R16B, STX12, RPL9, DCTN4, GNPTAB, ARRDC3, UBA3, CD47, FAR1, TMOD2, CADM1, PMP22, EIF3I, RAP1GDS1, SRI, TSPAN15,
MORF4L2, UBQLN1, RSRP1, NCAM1, SEMA5A, SRRM2, CCP110, DNAJA1, HMOX2, CTSA, SERINC1, SLC1A2, PLEKHB1, HNRNPA2B1, TECR, GNG12
